# MGS1439 Murine quad 2w hypoxia v control GSE9400

Organism: Mus musculus
Source: Enrichr library SysMyo Muscle Gene Sets
Set type: genes differentially expressed in disease samples or models against controls
Resource: http://sys-myo.rhcloud.com/

Up-regulated or higher (110):
Rb1, Cnksr1, Tbc1d15, Eda2r, Nop10, Txn1, Tmem203, Plekha5, Abce1, Map3k8, Erbin, Eif4ebp1, Tfdp2, Tulp4, Ampd3, Ctxn3, Tmem38b, Hprt1, Ankrd1, Gdf5, Zwint, Trafd1, Vegfd, Arhgap26, Coro6,
Syf2, Dis3, Psmc4, Rps27, Nsun2, Trnt1, Srp19, Kctd20, Thyn1, Gtpbp4, Cipc, Lcn2, Acsl6, Ctnnbl1, Cry2, Nt5dc1, Sesn1, Zfand2a, Cnppd1, Uap1, Zpr1, Apod, Nop58, Ctsl, Ccdc136,
Il1r2, Chil3, Efhd2, Tnfrsf23, Ahnak2, Lmod2, Bco1, Csf2rb2, Eif1a, Rnf38, Pla2g12a, Retreg1, Cd68, Gadd45a, Atp6v0e, Ankrd10, S100a8, Ldlrad3, Rrm2, Myl12a, Acot9, Fdft1, Mtmr14, Ankrd2, Sln,
Panx1, Acss1, Tubb6, RP23-370A2.7, 5730419F03Rik, Tlr4, Crbn, Gnl3, Uchl1, Akip1, Wwtr1, Ranbp9, Tsr1, Tmbim1, Rab5if, Xpa, Igfbp3, Cebpd, 2410006H16Rik, Mustn1, Gm13487, Trim63, Pdcl3, Hgs, Wdr43,
Egln3, Odf2, Rbl2, Nbr1, Gabarapl1, Itpkc, Perp, Slc15a4, Zfyve1, Lamp2

Study: GSE9400
